MFSD5
Homo sapiens, Harmonizome dataset CM4AI KOLF21J CRISPRi Gene Perturbation Atlas

major facilitator superfamily domain containing 5.  (NCBI Entrez Gene Database, 84975)

Set type: gene perturbation
Association: gene-gene perturbation associations by differential expression of gene A following perturbation of gene B
Measurement: gene expression by RNA-seq

Increased expression (217):
ARHGAP15, S100Z, TDRD9, RHCG, GLRA1, SGSM1, KRT86, IL5, SLC52A1, DRICH1, CMPK2, WNT9B, CYP27B1, IRGM, HES3, STRA6, SAPCD1, AGTR1, CELA1, HLA-G, NRGN, ARHGAP20, BHMT, SLC25A34, RASSF9,
SLC5A7, FAM90A26, TXNDC2, SRMS, ALOX15, XAF1, TRH, WDR87, RASL10A, MYO7B, FGF23, SLC6A1, UCN, HRH1, PCDHB6, LGI1, TMEM121, SPINK14, LBX2, ADH4, PTGS1, CPLX1, CPLX3, F2, KCNIP4,
LCN12, TNNI1, DUSP10, PAX3, SLC22A13, FETUB, GPR21, SLC39A4, RPL3L, TNFSF15, OR9H1, BEND2, HBG2, TRPC7, TCERG1L, OR2T8, PDF, ABCC11, NEURL3, BKGD, UNC93A, GBP4, GPRASP3, DNAAF19, FAM240C,
C20orf204, RHEX, INSYN2B, TERB1, CABCOCO1, CCDC187, PLPP4, KHDC1L, TAF1L, GOLGA6L4, RAB11FIP3, TFPI, PRB4, NKX2-5, PCDHA3, ATP13A4, FPR2, USH1G, MSX2, C1QTNF9, C6orf118, ARL14EPL, BEST3, ZAR1L, FRK,
OR2D2, FMR1NB, IL1R2, VCX3A, PIWIL1, NDRG1, IL17REL, SLC6A17, KXD1, OSM, TNFRSF25, MAB21L1, EMP2, CGB2, ENTPD8, TTC9B, CALHM1, C2orf66, TAS2R50, LRRC43, SOWAHA, MRGPRE, PSAP, PLBD1, HSD17B13,
SERPINB13, KNCN, HHATL, PCDHGA4, KCNN4, HSD11B1, CDH22, SPAST, ALDH3A1, MSMP, PCDHAC1, PCDHAC2, C22orf31, TEX29, OR5B3, SOSTDC1, PRH2, DNTT, KIAA1210, PCDHA11, EGR3, CDRT15L2, RELN, MORN5, HTR1B,
NR6A1, RAD51AP2, RPA4, HMX1, EIF3CL, ALLC, BCAS2, GCM2, ANHX, SLITRK6, EPX, CARD9, TEX38, GREM1, PADI1, PADI6, MPP4, ALDH8A1, FGF8, RNASEL, TWIST1, CLEC2A, POFUT1, PPP1R3A, VTCN1,
ACKR2, FZD1, ZKSCAN8, PRSS54, CHRFAM7A, CMTM2, HPX, PHOSPHO2, SLC40A1, SCGB1A1, LIMS3, MORC1, ACAA2, NABP1, ORMDL2, BTNL8, SCAMP2, CHCHD6, MAML3, IL6R, FBXO3, CFAP43, DNAJC12, IRAK2, ALAD,
TRAPPC13, PRX, NPIPB12, CAPNS1, CDS1, RPS6KB1, GRINA, CELF1, ACP2, CHST6, ISCU, OSBPL10, FKBP5, CARS2, ENPP5, PARP12, DPY19L1

Decreased expression (95):
- ZNF792 (zinc finger protein 792)
- TECPR1 (tectonin beta-propeller repeat containing 1)
- OR2A5 (olfactory receptor family 2 subfamily A member 5)
- TRPC6 (transient receptor potential cation channel subfamily C member 6)
- BNC1 (basonuclin zinc finger protein 1)
- AZIN2 (antizyme inhibitor 2)
- TMEM176A (transmembrane protein 176A)
- LRCH2 (leucine rich repeats and calponin homology domain containing 2)
- KCNRG (potassium channel regulator)
- FAM221B (family with sequence similarity 221 member B)
- QRFPR (pyroglutamylated RFamide peptide receptor)
- HJV (hemojuvelin BMP co-receptor)
- GALR3 (galanin receptor 3)
- HEPHL1 (hephaestin like 1)
- SYCE3 (synaptonemal complex central element protein 3)
- MCOLN3 (mucolipin TRP cation channel 3)
- FOXO3B (forkhead box O3B)
- ANKS6 (ankyrin repeat and sterile alpha motif domain containing 6)
- SLC2A14 (solute carrier family 2 member 14)
- ARSI (arylsulfatase family member I)
- DDIT4L (DNA damage inducible transcript 4 like)
- GIP (gastric inhibitory polypeptide)
- MYORG (myogenesis regulating glycosidase)
- ATP5MJ (ATP synthase membrane subunit j)
- ANKRD36B (ankyrin repeat domain 36B)
- FOXN4 (forkhead box N4)
- KCND3 (potassium voltage-gated channel subfamily D member 3)
- LMTK1 (lemur tail kinase 1)
- SLC22A1 (solute carrier family 22 member 1)
- GYG2 (glycogenin 2)
- PNPLA1 (patatin like domain 1, omega-hydroxyceramide transacylase)
- CELA2A (chymotrypsin like elastase 2A)
- S100G (S100 calcium binding protein G)
- ZNF772 (zinc finger protein 772)
- KCNAB3 (potassium voltage-gated channel subfamily A regulatory beta subunit 3)
- LYSMD1 (LysM domain containing 1)
- RBBP4 (RB binding protein 4, chromatin remodeling factor)
- GJA9 (gap junction protein alpha 9)
- UXT (ubiquitously expressed prefoldin like chaperone)
- EBI3 (Epstein-Barr virus induced 3)
- MGAT5B (alpha-1,6-mannosylglycoprotein 6-beta-N-acetylglucosaminyltransferase B)
- SAMD4B (sterile alpha motif domain containing 4B)
- RASA4 (RAS p21 protein activator 4)
- ANKRD53 (ankyrin repeat domain 53)
- AMIGO1 (adhesion molecule with Ig like domain 1)
- IKBKG (inhibitor of nuclear factor kappa B kinase regulatory subunit gamma)
- PCDHA13 (protocadherin alpha 13)
- P2RY12 (purinergic receptor P2Y12)
- TNN (tenascin N)
- REEP6 (receptor accessory protein 6)
- UBQLNL (ubiquilin like)
- ZNF396 (zinc finger protein 396)
- NACC1 (nucleus accumbens associated 1)
- PSTPIP1 (proline-serine-threonine phosphatase interacting protein 1)
- MMP19 (matrix metallopeptidase 19)
- MST1R (macrophage stimulating 1 receptor)
- ART4 (ADP-ribosyltransferase 4 (inactive) (Dombrock blood group))
- KAT8 (lysine acetyltransferase 8)
- DNAJB7 (DnaJ heat shock protein family (Hsp40) member B7)
- PPME1 (protein phosphatase methylesterase 1)
- TRAF7 (TNF receptor associated factor 7)
- BCKDHB (branched chain keto acid dehydrogenase E1 subunit beta)
- KAT6A (lysine acetyltransferase 6A)
- MISP3 (MISP family member 3)
- RPS6KL1 (ribosomal protein S6 kinase like 1)
- DGCR2 (DiGeorge syndrome critical region gene 2)
- SIRT2 (sirtuin 2)
- FBXO15 (F-box protein 15)
- SPEG (striated muscle enriched protein kinase)
- TNK1 (tyrosine kinase non receptor 1)
- SLC35F4 (solute carrier family 35 member F4)
- ANKRD52 (ankyrin repeat domain 52)
- APELA (apelin receptor early endogenous ligand)
- SOD2 (superoxide dismutase 2)
- KLHDC9 (kelch domain containing 9)
- GART (phosphoribosylglycinamide formyltransferase, phosphoribosylglycinamide synthetase, phosphoribosylaminoimidazole synthetase)
- ARVCF (ARVCF delta catenin family member)
- STAMBP (STAM binding protein)
- BNIP3 (BCL2 interacting protein 3)
- WWP1 (WW domain containing E3 ubiquitin protein ligase 1)
- FAAH (fatty acid amide hydrolase)
- RIPOR1 (RHO family interacting cell polarization regulator 1)
- RP9 (RP9 pre-mRNA splicing factor)
- GNMT (glycine N-methyltransferase)
- ZYG11A (zyg-11 family member A, cell cycle regulator)
- PPAN (peter pan homolog)
- RPL28 (ribosomal protein L28)
- FRZB (frizzled related protein)
- TMF1 (TATA element modulatory factor 1)
- NOPCHAP1 (NOP protein chaperone 1)
- NUDT12 (nudix hydrolase 12)
- TTLL12 (tubulin tyrosine ligase like 12)
- DNAJC28 (DnaJ heat shock protein family (Hsp40) member C28)
- SEMA6C (semaphorin 6C)
- BRINP1 (BMP/retinoic acid inducible neural specific 1)
